Organism: Homo sapiens
Source: Harmonizome dataset Tahoe Therapeutics Tahoe 100M Perturbation Atlas
Set type: drug perturbation
Association: gene-drug perturbation associations by differential expression of gene following drug perturbation
Measurement: gene expression by RNA-seq

Increased expression (100):
- DST (dystonin)
- PSD3 (pleckstrin and Sec7 domain containing 3)
- CAPRIN2 (caprin family member 2)
- BCAR3 (BCAR3 adaptor protein, NSP family member)
- TSC22D1 (TSC22 domain family member 1)
- WWTR1 (WW domain containing transcription regulator 1)
- RUNX1 (RUNX family transcription factor 1)
- TP63 (tumor protein p63)
- PRELID2 (PRELI domain containing 2)
- NPAS2 (neuronal PAS domain protein 2)
- FMNL2 (formin like 2)
- IMMP2L (inner mitochondrial membrane peptidase subunit 2)
- RAD51B (RAD51 paralog B)
- RPS12 (ribosomal protein S12)
- VCL (vinculin)
- PMEPA1 (prostate transmembrane protein, androgen induced 1)
- ZBTB38 (zinc finger and BTB domain containing 38)
- ZDHHC14 (zDHHC palmitoyltransferase 14)
- INTS6 (integrator complex subunit 6)
- ZSWIM6 (zinc finger SWIM-type containing 6)
- TGM2 (transglutaminase 2)
- CMIP (c-Maf inducing protein)
- PLEC (plectin)
- HIVEP3 (HIVEP zinc finger 3)
- ENO2 (enolase 2)
- RPS17 (ribosomal protein S17)
- RPL35A (ribosomal protein L35a)
- CADM2 (cell adhesion molecule 2)
- RCOR1 (REST corepressor 1)
- NEK10 (NIMA related kinase 10)
- HELZ2 (helicase with zinc finger 2)
- HOMER1 (homer scaffold protein 1)
- KRT18 (keratin 18)
- SERPINA3 (serpin family A member 3)
- SPTAN1 (spectrin alpha, non-erythrocytic 1)
- RNF213 (ring finger protein 213)
- RPL31 (ribosomal protein L31)
- RPS19 (ribosomal protein S19)
- NCEH1 (neutral cholesterol ester hydrolase 1)
- HLA-A (major histocompatibility complex, class I, A)
- HLA-B (major histocompatibility complex, class I, B)
- PDE10A (phosphodiesterase 10A)
- ADARB1 (adenosine deaminase RNA specific B1)
- OGDH (oxoglutarate dehydrogenase)
- SP100 (SP100 nuclear body protein)
- RTTN (rotatin)
- FTH1 (ferritin heavy chain 1)
- AEBP2 (AE binding protein 2)
- MYH9 (myosin heavy chain 9)
- RPS10 (ribosomal protein S10)
- ECE1 (endothelin converting enzyme 1)
- PIEZO1 (piezo type mechanosensitive ion channel component 1 (Er blood group))
- DTX3L (deltex E3 ubiquitin ligase 3L)
- DDX41 (DEAD-box helicase 41)
- WDR27 (WD repeat domain 27)
- SLCO4A1 (solute carrier organic anion transporter family member 4A1)
- IFI6 (interferon alpha inducible protein 6)
- DPYD (dihydropyrimidine dehydrogenase)
- RFFL (ring finger and FYVE like domain containing E3 ubiquitin protein ligase)
- SVIL (supervillin)
- KDM4B (lysine demethylase 4B)
- DNER (delta/notch like EGF repeat containing)
- MAD1L1 (mitotic arrest deficient 1 like 1)
- FTL (ferritin light chain)
- DPH6 (diphthamine biosynthesis 6)
- PRKCE (protein kinase C epsilon)
- RPL36 (ribosomal protein L36)
- VEGFA (vascular endothelial growth factor A)
- SDK1 (sidekick cell adhesion molecule 1)
- ZMIZ1 (zinc finger MIZ-type containing 1)
- HIVEP2 (HIVEP zinc finger 2)
- RPL37A (ribosomal protein L37a)
- BEGAIN (brain enriched guanylate kinase associated)
- RPS23 (ribosomal protein S23)
- CEP250 (centrosomal protein 250)
- RPS27 (ribosomal protein S27)
- BICD1 (BICD cargo adaptor 1)
- RPS29 (ribosomal protein S29)
- CFLAR (CASP8 and FADD like apoptosis regulator)
- IQCJ-SCHIP1 (IQCJ-SCHIP1 readthrough)
- HPCAL1 (hippocalcin like 1)
- RASSF8 (Ras association domain family member 8)
- SYAP1 (synapse associated protein 1)
- APLP2 (amyloid beta precursor like protein 2)
- AGAP1 (ArfGAP with GTPase domain, ankyrin repeat and PH domain 1)
- SLCO1B3-SLCO1B7 (SLCO1B3-SLCO1B7 readthrough)
- HNRNPA1 (heterogeneous nuclear ribonucleoprotein A1)
- PCDH1 (protocadherin 1)
- PABPN1 (poly(A) binding protein nuclear 1)
- IFIT1 (interferon induced protein with tetratricopeptide repeats 1)
- FHIT (fragile histidine triad diadenosine triphosphatase)
- ZMIZ2 (zinc finger MIZ-type containing 2)
- SMAD3 (SMAD family member 3)
- SEPTIN9 (septin 9)
- RPS14 (ribosomal protein S14)
- RPLP2 (ribosomal protein lateral stalk subunit P2)
- MRPL13 (mitochondrial ribosomal protein L13)
- NFE2L1 (NFE2 like bZIP transcription factor 1)
- NEDD4L (NEDD4 like E3 ubiquitin protein ligase)
- INF2 (inverted formin 2)

Decreased expression (100):
GAPDH, HSP90B1, HSPA5, TM4SF1, RAI1, TXNRD1, UBC, EEF2, AHNAK, ZMYND8, HSP90AB1, RTN4, APP, HSPA9, ACTG1, NPM1, PABPC1, CANX, GPRC5A, EZR, TMSB4X, SRGAP1, POTEF, JUN, ENO1,
LOC112694756, VIM, DLG1, GARS1, ERO1A, PRRC2C, ANXA1, MT1X, UAP1, CD44, RPS27A, WSB1, SLC38A2, PRKDC, KDM3A, SRGN, NAMPT, ITGB1, KHDRBS1, SLC25A36, PGK1, PTMA, EREG, ZFR, RLF,
RBM25, SEPTIN7, SLC4A7, LDHA, AP2B1, CSDE1, EIF4A1, TNFRSF10D, ZNF292, FBXO11, ADAM17, EMP1, TMEM123, ACTR2, SCD, SMURF2, PPP2R2A, RIGI, ARHGAP5, ARL6IP1, CEP170, RABGEF1, ERRFI1, PHLDB2, SYNCRIP,
PUM1, TMEM41B, NUCKS1, NPEPPS, S100A6, LMAN1, S100A10, TMSB10, ANXA2, CALU, ZFP36L1, P4HA1, YBX3, TOP2A, HIF1A, PRKRIP1, USP34, WDR26, WDR45B, MAP1LC3B, CAPZA1, TM9SF3, SMARCC1, WDR43, RPL5

Gene set: Olanzapine_MIA PaCa-2
Olanzapine perturbation in MIA PaCa-2 cell line (Tahoe Therapeutics)
